Organism: Homo sapiens
Source: Enrichr library LINCS L1000 Chem Pert
Set type: genes differentially expressed after treatment with a drug or compound
Resource: https://clue.io/

Up-regulated or higher (81):
- CA12 (carbonic anhydrase 12)
- IQSEC3 (IQ motif and Sec7 domain ArfGEF 3)
- CHERP (calcium homeostasis endoplasmic reticulum protein)
- BTBD2 (BTB domain containing 2)
- BCL6 (BCL6 transcription repressor)
- ATF4 (activating transcription factor 4)
- LAP3 (leucine aminopeptidase 3)
- FEN1 (flap structure-specific endonuclease 1)
- HS3ST3A1 (heparan sulfate-glucosamine 3-sulfotransferase 3A1)
- PLS1 (plastin 1)
- CCDC144A (coiled-coil domain containing 144A)
- APOBEC3A (apolipoprotein B mRNA editing enzyme catalytic subunit 3A)
- SLC5A6 (solute carrier family 5 member 6)
- ERG (ETS transcription factor ERG)
- BRF2 (BRF2 general transcription factor IIIB subunit)
- CYTH1 (cytohesin 1)
- AK5 (adenylate kinase 5)
- CSF2RA (colony stimulating factor 2 receptor subunit alpha)
- ARHGAP28 (Rho GTPase activating protein 28)
- ATP6V0C (ATPase H+ transporting V0 subunit c)
- TRIM13 (tripartite motif containing 13)
- DNASE2 (deoxyribonuclease 2, lysosomal)
- EIF3M (eukaryotic translation initiation factor 3 subunit M)
- PRPF4 (pre-mRNA splicing tri-snRNP complex factor PRPF4)
- DOK4 (docking protein 4)
- IGFBP1 (insulin like growth factor binding protein 1)
- CREBBP (CREB binding lysine acetyltransferase)
- NR4A3 (nuclear receptor subfamily 4 group A member 3)
- ADRA2B (adrenoceptor alpha 2B)
- PRCP (prolylcarboxypeptidase)
- TIMELESS (timeless circadian regulator)
- TIPARP (TCDD inducible poly(ADP-ribose) polymerase)
- RRN3 (RNA polymerase I transcription factor RRN3)
- AMDHD2 (amidohydrolase domain containing 2)
- ADH5 (alcohol dehydrogenase 5 (class III), chi polypeptide)
- ATP5PF (ATP synthase peripheral stalk subunit F6)
- ALDH6A1 (aldehyde dehydrogenase 6 family member A1)
- INHBE (inhibin subunit beta E)
- APOBEC3B (apolipoprotein B mRNA editing enzyme catalytic subunit 3B)
- CCDC59 (coiled-coil domain containing 59)
- ERG28 (ergosterol biosynthesis 28 homolog)
- CYP1A2 (cytochrome P450 family 1 subfamily A member 2)
- FSTL3 (follistatin like 3)
- CCNB2 (cyclin B2)
- IKZF1 (IKAROS family zinc finger 1)
- GRM5 (glutamate metabotropic receptor 5)
- LGI1 (leucine rich glioma inactivated 1)
- EPS15 (epidermal growth factor receptor pathway substrate 15)
- PROM1 (prominin 1)
- LIPA (lipase A, lysosomal acid type)
- MTMR1 (myotubularin related protein 1)
- TAF6 (TATA-box binding protein associated factor 6)
- EPOR (erythropoietin receptor)
- DRD1 (dopamine receptor D1)
- ABCF2 (ATP binding cassette subfamily F member 2)
- PKIG (cAMP-dependent protein kinase inhibitor gamma)
- ARID5B (AT-rich interaction domain 5B)
- SLC25A4 (solute carrier family 25 member 4)
- ATP6V0B (ATPase H+ transporting V0 subunit b)
- TBC1D1 (TBC1 domain family member 1)
- CENPS (centromere protein S)
- IL1R2 (interleukin 1 receptor type 2)
- KLHL35 (kelch like family member 35)
- ZDHHC6 (zDHHC palmitoyltransferase 6)
- SORBS3 (sorbin and SH3 domain containing 3)
- CHRNA3 (cholinergic receptor nicotinic alpha 3 subunit)
- FRZB (frizzled related protein)
- LY75 (lymphocyte antigen 75)
- ADRA2A (adrenoceptor alpha 2A)
- C5 (complement C5)
- SMYD3 (SET and MYND domain containing 3)
- BTF3P11 (basic transcription factor 3 pseudogene 11)
- ABCD3 (ATP binding cassette subfamily D member 3)
- NCK1 (NCK adaptor protein 1)
- C11orf71 (chromosome 11 open reading frame 71)
- CPA2 (carboxypeptidase A2)
- ARFIP1 (ARF interacting protein 1)
- ZNF586 (zinc finger protein 586)
- ADA (adenosine deaminase)
- CYP51A1 (cytochrome P450 family 51 subfamily A member 1)
- ZNF451 (zinc finger protein 451)

Down-regulated or lower (69):
ABCA5, ABCA6, AKT1, AMACR, ANKRA2, ARHGAP35, ATP6V0E2, ATXN7L1, BAZ2A, BET1, BMP7, CARMIL1, CD320, CD55, CDC40, CDHR1, CDKN2D, CEP68, CLDN7, CLU, CPNE6, CRTC3, CRY2, CYP3A43, DNAJC22,
DOCK6, EGFR, EIF1AX, EIF2B3, ERLIN1, FAM149B1, FAM234B, FPR3, FUBP1, GDPD5, GPD2, GPRASP3, GYG2, HSD17B12, ID4, IFNA2, IGFBP6, ITGB2, KNG1, LCOR, LHCGR, MIA2, NPR2, NQO2, NR0B1,
NR0B2, NUP62, PLXDC1, PLXNA1, PPP1R14B, PPP2R5D, PPWD1, PRKAR1A, PRKAR1B, PRPF18, RFPL2, SH3BP5, SLC29A1, SPPL2B, SQLE, TFDP1, XBP1, ZNF821, ZNF83

Set: CPC020 A549 6H-triamcinolone acetonide-10.0
